Set: SLC25A20
Species: Homo sapiens
Database: Harmonizome dataset LINCS L1000 CMAP CRISPR Knockout Consensus Signatures
Description: solute carrier family 25 (carnitine/acylcarnitine translocase), member 20. This gene product is one of several closely related mitochondrial-membrane carrier proteins that shuttle substrates between cytosol and the intramitochondrial matrix space. This protein mediates the transport of acylcarnitines into mitochondrial matrix for their oxidation by the mitochondrial fatty acid-oxidation pathway. Mutations in this gene are associated with carnitine-acylcarnitine translocase deficiency, which can cause a variety of pathological conditions such as hypoglycemia, cardiac arrest, hepatomegaly, hepatic dysfunction and muscle weakness, and is usually lethal in new born and infants. [provided by RefSeq, Jul 2008] (NCBI Entrez Gene Database, 788)
Link: https://ncbi.nlm.nih.gov/gene/788
Set type: gene perturbation
Association: gene-gene associations by differential expression of gene A following perturbation of gene B
Measurement: gene expression by L1000 assay

Increased expression (249):
DNMT3A, POLG2, POSTN, KRT7, TGM2, KRT19, MAGEA3, S100A8, GLOD4, SLC6A8, SERPINB4, PMP22, RAD23B, GOLGA8A, CXCL9, SERPINB3, SFRP1, KCNN2, TNC, S100A7, CST6, HOPX, CNN3, SYNE3, KANK2,
MMP12, TMEM158, PBX1, CSRP3, WASF1, HDHD5, PRKCB, YBX3, CDC20, PDE8B, ELP1, KRT13, CITED2, KRT15, SMC2, VLDLR, ATP2B4, SYNGR3, AGR2, KIF20A, SRSF1, FOXN3, RARRES1, GALNT12, NUSAP1,
LY6D, PRF1, ARL6IP5, MAOA, ENO2, SMARCA1, FBXW2, APOBEC3B, RNH1, FADS1, NDN, CXCL5, ANXA6, NXN, IRS2, TP63, TSPYL5, TSPO, NETO2, PPP4R3A, TRMT11, LYST, CAV1, CENPE, LMNB2,
DLG1, USP34, PRC1, AUH, ASPH, GABBR1, CDH3, SNHG14, ALDH3A2, SET, NEAT1, CHST2, DMXL2, BSG, CYP26B1, PPL, GJA1, PGD, MYO5C, MGP, NNT, TARDBP, NPTXR, BICD2, AKR1B1,
APMAP, CAPZB, BASP1, PLCB1, HACD3, SELENOT, METTL3, ECT2, IGSF3, ASPM, CBX6, TMEM45A, PFKP, PNISR, PRAME, NAXD, ANP32A, FNDC3B, IRF8, IMPA2, DCLK1, CAV2, KRT6A, RABL6, BCHE,
S100A9, PNN, SLC1A3, LSS, MIS18BP1, AHCYL1, MPO, DNMT1, GSTA4, ZNF185, MREG, SLC25A6, EFHD2, MLLT10, LMNB1, KRT8, TRIB2, HHEX, ARGLU1, SCPEP1, BAG2, DLGAP5, KIF14, SERPINB2, PPFIA4,
RAPSN, IGFBP4, FASN, SLC24A3, PMEL, ANKRD10, ALDH1A2, NHERF1, CSAD, SNX10, MRPS12, TLN1, NTS, PI4KA, GLUL, TRPM4, UPF3B, CD81, CCND2, GZMH, ALG6, SERPINB5, FADS3, LOX, SETBP1,
TMEM135, RBM25, ZNF22, IDH1, COL4A5, NLRP2, CFD, BUB1, UBXN7, CLCA4, ITGA6, SMYD3, P4HB, GRAMD4, RETSAT, CROCCP2, AKT1, PLOD2, HUWE1, CRKL, REV3L, RNF130, GANAB, MEX3D, RORA,
GABRP, PRPF8, NRN1, PIK3R1, NBPF10, HOXC6, IKBKE, GTF2H4, KIF23, SLC17A7, TOP2A, MCM3, LMOD1, SCD, PLPP3, KTN1, RBPMS, ENTREP1, NKTR, UTP18, CALML5, NACC2, NINL, MAGEB2, OTUD3,
CCNL2, LIN28A, E2F8, HSD11B1, YWHAQ, RHOA, SLC25A1, PILRB, LRRC8B, HPGD, CADPS2, ABR, HIRA, ICMT, FUBP1, SLC25A36, PTPRM, ELP5, CD40, KRT17, TIA1, SEPTIN9, THAP9-AS1, ABHD17B

Decreased expression (249):
TM9SF3, IFI27, IFIT1, MX1, ISG15, CASP10, IFI44, IFI44L, LYPD1, IFI6, CLIC5, CXCL14, GAPDH, EVI2A, IFIT3, SERPINA1, GSTO1, CEMIP, GALNT6, MX2, KLK6, RSAD2, PTK2, SPINK1, AOC1,
ID1, OAS1, THBS1, CCL20, IFITM1, OASL, CFB, AUTS2, OAS2, QPRT, KLK10, ALOX5, MSLN, IL1R1, NAT1, PELI1, LGALS3BP, CCN2, ATF3, AREG, LCN2, IFI35, LYZ, VNN1, HERC6,
CADM1, RTP4, IRF7, SP110, SCRG1, GPX2, OAS3, LGALS4, DOK5, ATP10B, MDK, SERPINA5, ID3, LRRC17, TRIM8, ACP5, AZGP1, ITGAV, EIF4E2, ECM1, PDCD4, DLK1, SNRPG, CFI, CNOT4,
SIRT3, TUBA4A, NDUFB8, TGFBI, DLX2, EFNB2, CYTL1, TSPAN8, TIMM8B, TNNT1, FRZB, JMJD6, COL14A1, DKK1, IFIT5, LST1, AKR1C3, NHS, NEDD9, CHST15, TNFRSF12A, COX7A2, DYNLRB1, SNX11, KRT23,
CDH1, NFATC3, C3AR1, MAGT1, SPON1, COX7B, EPHB2, RPS14P3, AQP1, SLPI, CIAO2B, PLA2G2A, IFIT2, E2F3, COA3, KLF5, FAM171A1, MUC16, PITX3, RYBP, HBEGF, KLF10, DACH1, TMEM140, DIPK1A,
LIMS1, CLC, CD74, THBS2, USP7, COX5B, SCGB2A1, ADD3, JAM3, RPS25, BAMBI, BCAS1, PLVAP, RCBTB2, HTRA1, RNASE1, XPNPEP1, LSM5, TNFRSF10B, EGR3, LPAR6, STAB1, KLK5, NR4A1, ARG1,
HPSE, SGCB, HMOX1, CPB1, PCOLCE, PTPRN2, HSBP1, GOT1, SP100, NOX1, CLDN3, KCNE4, SAR1B, ATP8B1, GATA6, RPS27L, TM4SF1, CPE, XBP1, TMBIM1, TUFT1, GAS2, DEFB1, SELENOW, RPP30,
COX6B1, ABAT, CYB5R1, RGS1, NFU1, ITGBL1, SFXN3, HAX1, TRAPPC2L, PRG2, GMFG, TRPS1, AGTR1, COPZ2, IFIH1, LAGE3, JUP, HSPA1A, SLC12A2, SV2C, COXFA4, SLCO3A1, WBP1L, ATP6V0B, LY96,
CYP27B1, ATP5ME, C7, CHN2, HIGD1A, SYBU, ATP2B1, AKR1C1, LIF, HOXD1, PHLDA1, ELOB, PSMB10, GNG5, FPR1, RAPGEF2, COL11A1, PDZD8, ALOX15B, C5AR1, UQCRQ, UBE2L6, GCA, SLC25A14, CXCL8,
ACVR1, F2RL1, SPAG16, KLK11, CDKN1A, PNPO, FCER1A, SEC31A, PPBP, GIMAP4, IFITM2, ATP6V1F, ZNF721, PDGFD, UBB, TPPP3, UQCR11, ELF3, CXCL2, LMNA, ESR1, TFR2, CDH2, FRMD4B
